# PIM3 knockdown 96h HCC515

Organism: Homo sapiens
Source: Enrichr library L1000 Kinase and GPCR Perturbations
Set type: genes differentially expressed after knockdown, knockout, mutation or overexpression of the named gene
Resource: https://clue.io/

Up-regulated or higher (300):
CTF1, DRD4, ATP2A1, PRR4, GTSE1, PRELP, P2RX3, TMCO6, DRC9, MSANTD2, MAP3K6, LEPROT, LOC282997, ANXA13, MTNR1B, DEFB126, MXD4, MYL2, MTCH2, OR7A17, SPTB, MAGOH2P, SLC66A2, FCGR1BP, DNAL4,
LOC100130741, BIRC5, TTC21B, NTRK3, CCNB1IP1, SIL1, GIPR, MYH7, PEX13, RAP1GAP, LOC647070, LLPH, PYGM, TCHH, ZNF536, MFSD11, PDHA1, EXTL2, TEAD4, AMPD2, LINC01565, CNR1, ARSF, STX17, PGC,
ADIPOR2, MRPS14, RORB, IL36RN, TRPA1, JAG2, NTN3, KIAA0894, GRK1, GON4L, WDTC1, H4C7, CCDC28B, KLHL21, COX17, KRT19P2, ATP5MC2, REXO4, FAM174C, FGF21, RNF39, TAF1D, GSTM4, PPM1H, PROSER1,
PISD, ADGB, PPP4R2, KANK3, DNAI4, PSMA7, GRTP1, HMGCS1, GNL3L, MKS1, HSPB7, KCNQ3, FIRRM, PLA2G2E, IARS2, TLE6, VARS1, SLC5A4, ATXN2, PIGO, UBIAD1, NEU2, RPS27, ZFHX4, RFPL2,
ZNF248, ZNF419, RASSF2, ADAM5, OR1F1, KCNK15, N4BP2L2-IT2, GPATCH3, KRT35, ZC3H11A, LMO4, PLP1, MYLK3, TRPM8, UQCRQ, ITGA9, IGF2-AS, CDK8, FMO6P, NR2F2, LAMA5, DGKD, KLF12, NECTIN2, ATP1B3,
TBX2, ZC3H3, ROPN1B, NFYC, MADD, SNTG2, GGA1, PBX1, HAUS2, CCNT1, MPST, IDI1, POLR2G, ANKEF1, MAP7D1, HIRIP3, ATP5F1C, SMG6, TIMM50, SEMA4F, METTL25B, LDLR, COX7A2L, BIN2, ST13,
ADAMTS13, FAM106A, INPPL1, KCNJ9, SMYD2, UBE4A, SARS2, SLC17A5, ADRB2, TRPC3, APEX1, RELA, AGPAT3, TBX4, CACNA2D3, FBXW12, EIF2B5, DRAM1, NCLN, GPR25, CCDC7, PTDSS2, LSS, KLK14, FBXO40,
PSMB7, SEMA4G, BMP5, SLC25A13, SNX29, FDXR, TADA3, MTMR10, TMEM74B, GLP2R, RPS15A, ME1, CFAP74, PPP3R1, PVT1, KDM4D, FAM120C, FAM50B, WDR25, TMEM212, HMG20B, HS3ST1, ARID4B, ZNF500, PRKG2,
OSM, SMPD3, CRIP2, CDC34, APPBP2, NDUFS3, BLZF1, DUT, PSME1, SMAD6, TIA1, LINC00597, KLK3, SLC6A2, JAK3, ZNF197, MOCS3, GREB1L, HRAS, GCHFR, GREM2, CPD, ADAM20, LYL1, TRAIP,
CNOT6, LOC399491, TBL2, FSD1, MAPK8IP3, HIF3A, DNPEP, AIF1, CYP27A1, OSBPL3, NPFFR1, RPA4, LAMC1, ATF5, KIAA0040, GGA3, GFUS, CLOCK, BTBD7, SLC27A3, ADARB1, POLRMT, GDF2, DUSP22, PANK4,
DLAT, SMG5, ZNF556, CLUL1, FJX1, DNAJC3, ZIC4, THOC5, MOSPD3, ACACA, RPL21, XAB2, H2AC15, DBP, PKLR, SVEP1, RERE, SLC6A7, CACTIN, CAV3, SLC16A10, KIAA0319L, MYH7B, NEO1, AXIN1,
VPS9D1, MRPS18C, DHRS7, EXOC2, CXCL5, PKN2, ZNF767P, PGAM2, AGA, RPS6KA2, SHCBP1L, FBXL8, ATP6V0B, COMT, SELENOF, ZSCAN2, ARHGAP26, TH, TRAF1, SLC6A6, PUM3, INSIG1, WWP2, SPIDR, SP140

Down-regulated or lower (300):
ABCB11, ABHD6, ABHD8, ACAD10, ACADS, ACBD4, ADAM12, ADAM22, ADAR, AGRN, AGXT, AKIRIN2-AS1, AMH, ANGPT4, ANXA9, AP2M1, AP3D1, APOC3, ARHGEF16, ARL4D, ASAP2, ASMT, ATG14, ATP5PB, AUNIP,
BCAP29, BCAS2, BET1, BFSP2, BICDL1, BMP2, BPTF, BTF3P11, C1orf21, C2orf68, CAPRIN1, CAV1, CCDC87, CD3D, CD69, CDH9, CDR2, CDX1, CER1, CES2, CFAP410, CHD9, CHRNA6, CIDEA, CILK1,
CLN6, CNPPD1, CNPY3, COL3A1, COPA, COX10, CP, CS, CSF1R, CSTF2T, CTNNA1, CUBN, CYP20A1, DAB2, DCHS1, DEPP1, DKFZP434C153, DLC1, DNAJB12, DNAJC16, DNAJC17, DNMT1, DOLK, DST, DUOX2,
E2F4, EIF2S2, EML1, ENOPH1, EOLA1, EPHA1, EPM2A, EVI5, F2RL3, FAM153A, FAM182B, FAM20B, FASTK, FBXO38, FOXE1, FOXN2, FSHR, FUBP3, FZR1, G6PC2, GADD45B, GATA4, GATC, GET3, GH2,
GLP1R, GLRA3, GOLGA6A, GPLD1, GPM6B, GPR173, GPR50, GPRASP1, GRIN2C, GTPBP10, GUCY2C, GYPB, GYPE, H2BC15, H2BC17, HAUS6, HCFC1, HIF1A, HIKESHI, HLA-E, HMGXB3, HNRNPA3P1, HS6ST1, HYDIN, ICOSLG,
IFT122, IGSF3, IMPG2, IREB2, IRGQ, IRS1, ITK, JMJD1C, KIAA1654, KIF24, LAD1, LMBR1L, LOC155060, LOC729799, LOXL3, LRP1, LRP4, LRRFIP2, MACO1, MAP3K12, MAP3K19, MBD2, MCM3AP, MELK, MICU1,
MORC1, MPP2, MPRIP, MST1R, MSTN, MTMR7, MYCT1, MYO9A, NAALAD2, NCKIPSD, NEURL1, NFX1, NID2, NME3, NOL6, NT5E, NTNG1, NUP107, NUS1P3, OPRL1, OPRM1, OR2J2, OVGP1, OXR1, PACC1,
PAN2, PBX2, PCDHB1, PCDHB17P, PCDHGA3, PCNX2, PCYT2, PDE12, PDE6D, PDE8A, PEX19, PFDN6, PFKFB1, PHLPP1, PKD1, PLPP3, PML, POGLUT1, PP14571, PPARG, PPCS, PPM1G, PPP1R10, PPP1R11, PPP1R3C,
PRAMEF10, PRLH, PROZ, PRRX1, PTPN9, PTTG2, PURG, RAB35, RAPGEF1, RBP3, RECK, RFX2, RHO, RIOK2, RNF10, RNF5, RPL37, RPLP1, RPS17, RUNDC3A, RUNX1T1, RXYLT1, SAE1, SALL1, SAR1B,
SBNO2, SCG2, SCLY, SEC14L5, SEMA6C, SEMA7A, SGK2, SH3BP1, SHMT2, SHROOM2, SIK3, SIRAL2, SIRT6, SLC16A2, SLC25A32, SLC35F6, SLC38A1, SLC5A7, SLIT1, SP140L, SPAG1, SRF, SRRM1, ST8SIA3, STAG1,
STX18, SULT1E1, SUN1, TAAR5, TAS2R8, TBC1D16, TBC1D19, TCP10L3, TDP2, TEF, THAP12, TIMM8A, TMED7, TMEM127, TMEM255A, TMLHE, TNFRSF11A, TOP1, TOP3B, TP73, TTC22, TULP4, UIMC1, UPF3A, URB1,
USP46, UTP14A, VLDLR, VN1R1, VOPP1, VPS33B, VSIG10, WDR55, WDR74, WRAP73, WWP1, YAF2, YBX1, YIPF6, ZBED5, ZC3H14, ZC4H2, ZCCHC10, ZDHHC17, ZFP36L1, ZFP37, ZNF157, ZNF592, ZNF611, ZNF675
